Organism: Homo sapiens
Source: Harmonizome dataset Tahoe Therapeutics Tahoe 100M Perturbation Atlas
Set type: drug perturbation
Association: gene-drug perturbation associations by differential expression of gene following drug perturbation
Measurement: gene expression by RNA-seq

Increased expression (100):
CRIM1, SPTAN1, HIVEP2, SOD2, HSP90AA1, PABPC1, TXNRD1, CEP250, MBNL2, SEMA3C, ZSWIM6, INTS6, FLNA, HNRNPA1, NR4A3, TRIO, PPP1R15A, CPNE1, AHNAK2, SMAD3, TIPARP, ATF3, CFB, TENM2, CNOT12,
OXSR1, HSPA8, ARIH1, NUMA1, CALR, CCL5, NFE2L1, APLP2, GBE1, CMIP, GALNT2, ACTN4, TOM1L2, SEPTIN9, ABTB2, CANX, KIF1B, NFE2L2, RCOR1, GPRC5A, RHOBTB3, NOP56, SYNM, EIF4G1, ARL6IP1,
FN1, HSPD1, MYOF, SIK2, LOC102724023, FAT1, JARID2, YME1L1, YWHAG, TIMP3, MYH9, SIPA1L1, KMT2D, FHIT, CPLANE1, PARP14, KLF10, SLFN5, LARGE1, PDIA4, PPP1R13B, APOLD1, IRF1, DNAJA1, RAD23B,
LNPK, FOSL2, FBXL3, RPL3, HP1BP3, HMMR, SFTPA2, FAM120A, RPL7, WHRN, MED13L, DHRS2, ACIN1, P4HB, SDHD, SYTL2, ARID5B, SYNE2, FBXL7, CHD4, RDX, USP9X, SIL1, SLC39A14, USO1

Decreased expression (100):
- GAPDH (glyceraldehyde-3-phosphate dehydrogenase)
- FNDC3B (fibronectin type III domain containing 3B)
- TMSB10 (thymosin beta 10)
- ITGA2 (integrin subunit alpha 2)
- CD44 (CD44 molecule (IN blood group))
- HMGA2 (high mobility group AT-hook 2)
- TPT1 (tumor protein, translationally-controlled 1)
- ZC3HAV1 (zinc finger CCCH-type containing, antiviral 1)
- NT5E (5'-nucleotidase ecto)
- UACA (uveal autoantigen with coiled-coil domains and ankyrin repeats)
- ERC2 (ELKS/RAB6-interacting/CAST family member 2)
- LRRFIP1 (LRR binding FLII interacting protein 1)
- PALM2AKAP2 (PALM2 and AKAP2 fusion)
- ITGB1 (integrin subunit beta 1)
- PITPNC1 (phosphatidylinositol transfer protein cytoplasmic 1)
- ERRFI1 (ERBB receptor feedback inhibitor 1)
- RBM39 (RNA binding motif protein 39)
- ANGPTL4 (angiopoietin like 4)
- NF1 (neurofibromin 1)
- MACF1 (microtubule actin crosslinking factor 1)
- TM4SF1 (transmembrane 4 L six family member 1)
- TAS2R14 (taste 2 receptor member 14)
- AHNAK (AHNAK nucleoprotein)
- AKAP13 (A-kinase anchoring protein 13)
- CALM1 (calmodulin 1)
- MT2A (metallothionein 2A)
- FLNB (filamin B)
- LOC112694756 (uncharaterized LOC112694756)
- ZMYND8 (zinc finger MYND-type containing 8)
- THSD4 (thrombospondin type 1 domain containing 4)
- FMNL2 (formin like 2)
- BIRC6 (baculoviral IAP repeat containing 6)
- SLC25A37 (solute carrier family 25 member 37)
- SERPINE2 (serpin family E member 2)
- OSMR (oncostatin M receptor)
- TANC2 (tetratricopeptide repeat, ankyrin repeat and coiled-coil containing 2)
- IGF2BP3 (insulin like growth factor 2 mRNA binding protein 3)
- ERBIN (erbb2 interacting protein)
- ANKRD11 (ankyrin repeat domain 11)
- SEMA3A (semaphorin 3A)
- CNOT2 (CCR4-NOT transcription complex subunit 2)
- BIRC3 (baculoviral IAP repeat containing 3)
- VIM (vimentin)
- TBC1D8 (TBC1 domain family member 8)
- TAF1D (TATA-box binding protein associated factor, RNA polymerase I subunit D)
- PCCA (propionyl-CoA carboxylase subunit alpha)
- CAPRIN2 (caprin family member 2)
- AGAP1 (ArfGAP with GTPase domain, ankyrin repeat and PH domain 1)
- MAPKAP1 (MAPK associated protein 1)
- MAP3K5 (mitogen-activated protein kinase kinase kinase 5)
- ZBTB20 (zinc finger and BTB domain containing 20)
- IGF2BP2 (insulin like growth factor 2 mRNA binding protein 2)
- MCTP1 (multiple C2 and transmembrane domain containing 1)
- PPFIBP1 (PPFIB scaffold protein 1)
- SDC4 (syndecan 4)
- ARPC2 (actin related protein 2/3 complex subunit 2)
- ANKHD1 (ankyrin repeat and KH domain containing 1)
- PTK2 (protein tyrosine kinase 2)
- SIPA1L3 (signal induced proliferation associated 1 like 3)
- DNER (delta/notch like EGF repeat containing)
- PBX3 (PBX homeobox 3)
- SH3KBP1 (SH3 domain containing kinase binding protein 1)
- SEMA4B (semaphorin 4B)
- WAC (WW domain containing adaptor with coiled-coil)
- PCED1B (PC-esterase domain containing 1B)
- AKAP12 (A-kinase anchoring protein 12)
- LDHA (lactate dehydrogenase A)
- RIGI (RNA sensor RIG-I)
- SVIL (supervillin)
- CDCP1 (CUB domain containing protein 1)
- ATM (ATM serine/threonine kinase)
- PLOD2 (procollagen-lysine,2-oxoglutarate 5-dioxygenase 2)
- EGR1 (early growth response 1)
- YBX3 (Y-box binding protein 3)
- NEDD4 (NEDD4 E3 ubiquitin protein ligase)
- PRR16 (proline rich 16)
- RAB7A (RAB7A, member RAS oncogene family)
- PTPN12 (protein tyrosine phosphatase non-receptor type 12)
- IGF2 (insulin like growth factor 2)
- IL1RAP (interleukin 1 receptor accessory protein)
- NPAS2 (neuronal PAS domain protein 2)
- ASPH (aspartate beta-hydroxylase)
- NKTR (natural killer cell triggering receptor)
- UBE2E2 (ubiquitin conjugating enzyme E2 E2)
- HSPA5 (heat shock protein family A (Hsp70) member 5)
- RIN2 (Ras and Rab interactor 2)
- DDX17 (DEAD-box helicase 17)
- POTEF (POTE ankyrin domain family member F)
- PARD3 (par-3 family cell polarity regulator)
- GNAS (GNAS complex locus)
- ATG7 (autophagy related 7)
- FUS (FUS DNA/RNA binding protein)
- TIMP1 (TIMP metallopeptidase inhibitor 1)
- ATXN1 (ataxin 1)
- BRIP1 (BRCA1 interacting DNA helicase 1)
- RICTOR (RPTOR independent companion of MTOR complex 2)
- CBFA2T2 (CBFA2/RUNX1 partner transcriptional co-repressor 2)
- NUFIP2 (nuclear FMR1 interacting protein 2)
- FAM3C (FAM3 metabolism regulating signaling molecule C)
- RPL35A (ribosomal protein L35a)

Set: Elimusertib hydrochloride_SW 1271
Elimusertib hydrochloride perturbation in SW 1271 cell line (Tahoe Therapeutics)
